LJP006 A549 24H-sirolimus-10
Homo sapiens, Enrichr library LINCS L1000 Chem Pert

Set type: genes differentially expressed after treatment with a drug or compound
Resource: https://clue.io/

Up-regulated or higher (62):
- EFEMP1 (EGF-like fibulin extracellular matrix protein 1)
- GRN (granulin precursor)
- CAV2 (caveolin 2)
- BEX3 (brain expressed X-linked 3)
- ATP9A (ATPase phospholipid transporting 9A)
- MT1X (metallothionein 1X)
- ALDH5A1 (aldehyde dehydrogenase 5 family member A1)
- EGFR (epidermal growth factor receptor)
- TP53 (tumor protein p53)
- MET (MET proto-oncogene, receptor tyrosine kinase)
- GALNT10 (polypeptide N-acetylgalactosaminyltransferase 10)
- NR3C1 (nuclear receptor subfamily 3 group C member 1)
- SYNE2 (spectrin repeat containing nuclear envelope protein 2)
- CREBL2 (cAMP responsive element binding protein like 2)
- VAT1 (vesicle amine transport 1)
- LOX (lysyl oxidase)
- GALC (galactosylceramidase)
- TGFBI (transforming growth factor beta induced)
- COL5A1 (collagen type V alpha 1 chain)
- PSAP (prosaposin)
- XIST (X inactive specific transcript)
- MAFF (MAF bZIP transcription factor F)
- NBR1 (NBR1 autophagy cargo receptor)
- LAMA3 (laminin subunit alpha 3)
- IFI27 (interferon alpha inducible protein 27)
- TFPI2 (tissue factor pathway inhibitor 2)
- LTBP2 (latent transforming growth factor beta binding protein 2)
- TPBG (trophoblast glycoprotein)
- GSN (gelsolin)
- TPP1 (tripeptidyl peptidase 1)
- LOXL2 (lysyl oxidase like 2)
- SERPINB9 (serpin family B member 9)
- ALCAM (activated leukocyte cell adhesion molecule)
- PLOD2 (procollagen-lysine,2-oxoglutarate 5-dioxygenase 2)
- CSF2RB (colony stimulating factor 2 receptor subunit beta)
- STOM (stomatin)
- CXCL10 (C-X-C motif chemokine ligand 10)
- PLAU (plasminogen activator, urokinase)
- FBN2 (fibrillin 2)
- CAV1 (caveolin 1)
- IKBKE (inhibitor of nuclear factor kappa B kinase subunit epsilon)
- ABCC3 (ATP binding cassette subfamily C member 3)
- VDAC1 (voltage dependent anion channel 1)
- CTSA (cathepsin A)
- ERAP1 (endoplasmic reticulum aminopeptidase 1)
- IFI16 (interferon gamma inducible protein 16)
- TFPI (tissue factor pathway inhibitor)
- CFI (complement factor I)
- IGF1R (insulin like growth factor 1 receptor)
- NEDD9 (neural precursor cell expressed, developmentally down-regulated 9)
- AMIGO2 (adhesion molecule with Ig like domain 2)
- ISG15 (ISG15 ubiquitin like modifier)
- HOXB7 (homeobox B7)
- PAPSS2 (3'-phosphoadenosine 5'-phosphosulfate synthase 2)
- APLP2 (amyloid beta precursor like protein 2)
- NNMT (nicotinamide N-methyltransferase)
- LAMC2 (laminin subunit gamma 2)
- LY75 (lymphocyte antigen 75)
- FBN1 (fibrillin 1)
- MFAP2 (microfibril associated protein 2)
- ID3 (inhibitor of DNA binding 3)
- EIF5A (eukaryotic translation initiation factor 5A)

Down-regulated or lower (45):
ACAT2, ASNS, CBS, CEACAM1, CSTA, CXCL1, CYTIP, DDX39A, DDX3Y, DHCR24, DHRS2, EIF1AY, FGFR3, FOLR1, GOT1, IDI1, IGHM, IGKC, IL1RN, KDM5D, KHDRBS3, LCN2, LTF, LYZ, MUC4,
PCK2, PCNA, PEG3, PHGDH, PITX1, PLN, PYCR1, QPRT, S100A8, SCRG1, SEC23B, SLC7A1, SNRPB, TARS1, TFRC, TIAM1, TLR4, TRA2B, TSPAN8, XPOT
